TXNL1
Homo sapiens, CM4AI KOLF21J CRISPRi Gene Perturbation Atlas, Harmonizome

Up-regulated genes (258):
A3GALT2, AANAT, ABCC11, ACYP2, ADAM33, ADH1A, ADH6, AEBP1, AIFM3, AIPL1, ANKLE2, APLP1, ARHGEF15, ARSL, ASPA, ATP2A1, ATP5MGL, ATP6V1A, BACE2, BAIAP3, BATF3, BCO2, BDKRB2, BIRC5, BTRC,
C17orf113, C19orf84, C1orf105, C1QTNF1, C22orf42, C8orf48, CA1, CA12, CABP7, CACNG4, CAPS, CARMIL3, CASQ1, CATSPERD, CBR4, CCL25, CD209, CD28, CD300A, CD48, CEACAM20, CFAP126, CFAP184, CFAP54, CFAP65,
CHRDL2, CIMAP1D, CITED1, CLCNKB, CLIC5, CNTF, CNTN5, COBL, COL7A1, CRACDL, CREM, CST6, CTDSP2, CXCL14, CXCR4, CYP1A1, CYP2C8, CYREN, CYSRT1, DCC, DDI2, DHFR2, DMP1, DNAAF1, DNAH12,
DRD3, DSG1, DTNB, DUXB, EEF1AKMT3, EFCAB3, ELF2, ELOA, EPHA5, EPOP, ESRP1, EVI5L, EVPL, EYA4, FAM194C, FAM76B, FAM86B2, FLRT3, G0S2, GAB2, GBX1, GCM1, GCN1, GCSAM, GDNF,
GNAT3, GPR3, GRAMD2A, GRAPL, GYPB, HFE, HPCAL4, HPD, IFI27, IGFL4, IL15RA, IL18R1, ILDR2, IQGAP2, IREB2, IRF4, IRGM, ITGA10, ITPRID1, KAT2B, KCNA6, KCNE2, KCNK7, KHSRP, KIAA1549,
KLF9, KLHDC8A, KLRD1, KLRF1, LCNL1, LCTL, LEFTY1, LENG8, LMOD2, LOC122539214, LOC124900192, LRRD1, LY6G6C, MAGEA4, MBOAT4, MEI1, MFNG, MIA, MLANA, MMP19, MOV10L1, MROH5, MTAP, MVK, MYO9B,
NCMAP, NECAB3, NHS, NLK, NLRP1, NMBR, NPNT, NPPC, NR5A1, NTMT2, NUTM2E, OAZ2, OLFM4, OVOL1, PADI3, PANK2, PAX5, PCSK1N, PDIA6, PI4KB, PLCH1, PMEPA1, PNPLA5, POTEF, POTEJ,
PROKR1, PROZ, PSMD12, PTGR3, PTGS1, PTPRE, PTX3, QTRT2, RAB19, RAB36, RBPMS2, RDH16, RFX2, RGS7BP, RHOD, RIOK1, RNF138, RNPS1, ROBO4, RPS6KA2, RSPH10B, S100Z, S1PR5, SAA2, SDS,
SECISBP2, SIAH3, SLC15A5, SLC16A13, SLC22A10, SLC22A31, SLC29A4, SLC35D3, SLC49A3, SLC8A3, SLC9A9, SLITRK3, SMAD9, SPINK9, SPINT4, SPTA1, SRPK3, STAC2, STIL, SULT1A2, SUN3, SUPT20HL1, SYNDIG1L, SYNGR1, TAFA3,
TBC1D9, TBC1D9B, TCF7L1, TCP11L2, TEPSIN, THEMIS, TIMP4, TLE6, TLE7, TM4SF19, TM4SF20, TMEM102, TMEM184A, TMEM215, TMTC4, TNFRSF19, TNFSF9, TNK1, TSSK3, TTC16, TTLL2, UAP1L1, UBA7, UCN3, UCP3,
UGGT1, UPK3B, WDCP, ZC3H11A, ZEB1, ZNF365, ZNF441, ZNF444
